Gene set: CPC020 HT29 6H-chloramphenicol-10.0
Species: Homo sapiens
Database: Enrichr library LINCS L1000 Chem Pert
Set type: genes differentially expressed after treatment with a drug or compound
Resource: https://clue.io/

Up-regulated or higher (40):
CXCR5, CST8, ENDOU, COCH, PGGT1B, KAZALD1, KCND3, MTMR7, OAT, INTS9, EIF1AX, MEIS3P1, SYNRG, LHCGR, DBI, EFCAB11, LMX1B, PPID, SYTL2, ZNF329, ZNF148, TBC1D1, NCR3, GRM1, NBR1,
OR7A5, EPAS1, NRXN2, PCBD1, ATP9A, CAPG, LRP3, CCND2, BTF3P11, KCTD12, DCAF11, COPS7B, NPHP4, MT1G, MAP2K2

Down-regulated or lower (17):
- ABHD5 (abhydrolase domain containing 5, lysophosphatidic acid acyltransferase)
- ALX3 (ALX homeobox 3)
- AMT (aminomethyltransferase)
- AMZ2 (archaelysin family metallopeptidase 2)
- AP3S2 (adaptor related protein complex 3 subunit sigma 2)
- ARHGAP25 (Rho GTPase activating protein 25)
- CAV1 (caveolin 1)
- CEP83 (centrosomal protein 83)
- CEP97 (centrosomal protein 97)
- DHRS2 (dehydrogenase/reductase 2)
- FBXO11 (F-box protein 11)
- HLTF (helicase like transcription factor)
- MRPS2 (mitochondrial ribosomal protein S2)
- NMT1 (N-myristoyltransferase 1)
- RAB11B (RAB11B, member RAS oncogene family)
- RETREG2 (reticulophagy regulator family member 2)
- RSRP1 (arginine and serine rich protein 1)
